Organism: Homo sapiens
Source: PTMsigDB
Category: sites that change under a treatment, curated by PhosphoSitePlus

Proteins with sites that go up (4):
- ACACA (acetyl-CoA carboxylase alpha): S80 up; PMID 18482975, 21918180
- CDK1 (cyclin dependent kinase 1): Y15 up; PMID 12663041, 21695150
- PRKAA1 (protein kinase AMP-activated catalytic subunit alpha 1): T183 up; PMID 18482975, 20479254, 21918180, 26556864
- PRKAA2 (protein kinase AMP-activated catalytic subunit alpha 2): T172 up; PMID 18482975, 22304913

Proteins with sites that go down (2):
- AKT1 (AKT serine/threonine kinase 1): S473 down; PMID 21208159, 20090934, 21695150, 21980390, 26556864
- GSK3B (glycogen synthase kinase 3 beta): S9 down; PMID 20090934, 26556864

Signature: RESVERATROL
